Organism: Homo sapiens
Source: Harmonizome dataset NIBR DRUG-seq U2OS MoA Box Gene Expression Profiles
Set type: drug perturbation
Association: gene-drug perturbation associations by differential expression of gene following drug perturbation
Measurement: gene expression by RNA-seq

Increased expression (55):
RPS27 RPS29 RPLP1 FAU S100A2 RPL18 RPS14 NDUFA9 C19orf33 NDUFA11 RPL18A COX8A S100A6 DNAJC6 RPLP2 RPL38 MT1E RPS13 RPL37A MLF2 RPS10 RPS21 RPS3 RPL35A ROMO1
UQCR11 RPLP0 NDUFB10 ATOX1 COX6B1 RPL35 RPS19 RPS15 UQCR10 PAIP2 COX5B RPS7 EIF5AL1 CD300LB UBC RPL13A MYL12B NT5C SSNA1 MAGEB3 RPL27 CYP1A1 DOK7 RPL31 TOMM5
ATP5F1E PSMB3 TNNI3 DNPH1 POLR2L

Decreased expression (16):
RPL11, NFKBIA, SENP1, DHRS2, MYL6, MAGED1, DHX9, YBX1, PKM, KLF6, PPM1G, ATP6V0C, ZSCAN29, PTP4A2, MCM3, TLN1

Gene list: BB-44-SX65_0.1uM
Dose=0.1uM, Dactinomycin, Transcription Inhibitors;DNA-Directed RNA Polymerase Inhibitors;RNA synthesis inhbitor targeting POLRMT, CDK9 (Novartis, 457193)
Link: https://pubchem.ncbi.nlm.nih.gov/compound/457193
